# SF3A2

Organism: Homo sapiens
Source: Harmonizome dataset LINCS L1000 CMAP CRISPR Knockout Consensus Signatures
Set type: gene perturbation
Association: gene-gene associations by differential expression of gene A following perturbation of gene B
Measurement: gene expression by L1000 assay

splicing factor 3a, subunit 2, 66kDa. This gene encodes subunit 2 of the splicing factor 3a protein complex. The splicing factor 3a heterotrimer includes subunits 1, 2 and 3 and is necessary for the in vitro conversion of 15S U2 snRNP into an active 17S particle that performs pre-mRNA splicing. Subunit 2 interacts with subunit 1 through its amino-terminus while the single zinc finger domain of subunit 2 plays a role in its binding to the 15S U2 snRNP. Subunit 2 may also function independently of its RNA splicing function as a microtubule-binding protein. [provided by RefSeq, Jul 2008] (NCBI Entrez Gene Database, 8175)

Increased expression (250):
DDIT4 GAPDH MMP3 GREM1 IGFBP5 ATMIN LUM PROM1 SOX11 MMP12 NRN1 TFF3 COMP DSP H1-0 AKR1C2 MMP1 NNMT SLC7A5 HK2 S100A7 SLC6A8 AKR1C1 SLC38A2 SLC2A1
JCHAIN CRIP2 LRRC15 CHAC1 CRLF1 RPS4Y1 STC2 AKR1B10 TMEM47 SH3BP4 FZD5 GARS1 LBH AUTS2 FCGBP H1-10 FOXJ3 PMP22 S100A10 BHLHE41 CDH1 SCD ASNS FABP1 AQP1
DHCR24 EIF4EBP1 CYP1A1 PHGDH GPX2 ATP1A1 STEAP1 ADM COL11A1 CD99 TSPAN13 TNFAIP8 RNMT FOLR1 PSMD10 FXYD5 RNF128 APOD TMX4 EIF1B APOB PI3 OPN3 SERTAD2 APOA1
USP7 TIMP3 FOXD1 KRT15 KDM3A SPOCK2 MTHFD2 MYO1D IMPA2 LCN2 FCMR DYNLRB1 UGT2B17 SCAF8 PSAT1 FGFR3 SLC3A2 AARS1 PTPN2 PLPP3 BAG5 CEBPB MELK CSNK2A1 PRSS8
SLC2A3 H2AX ODC1 NIBAN1 NARF CEBPA JARID2 TGFBR3 RAB4A JAM3 CSTA TM9SF3 PUF60 RAE1 EFNA1 KRT8 KRT19 SPINK1 GAS1 CYB5A PTPRZ1 MSMO1 POLR2D SI PHF20
SYNGR3 TAL1 EAPP EPCAM ENO2 SPINT1 NR3C1 TRMT112 RTN1 AEBP1 ADI1 SEH1L HILPDA ELOVL6 ZNF451 PCK1 FAM117A ADH1B VSNL1 QKI SRPX BMP7 SLC7A1 CEACAM5 SPARC
CTSK NCOA6 MBNL2 MAPKAPK2 NIPSNAP1 SPON1 ANKRD11 CEBPG FCER1A SULF1 RPA3 CRTAC1 FBLN2 SMAGP ABCB1 ARL6IP1 CD320 CXCR4 MMP13 ELF3 DTX4 C8orf33 IGFBP6 PIK3R4 JADE2
C1R TFF1 YTHDF1 TPSAB1 MARS1 TUBB2B HIPK1 GLUL FBXL14 KDM7A TULP4 RNPS1 PDZK1IP1 SLC1A4 PCK2 VTCN1 EIF4A3 PRKD3 TAB2 ATP9A CBS PNOC C9 ZBTB5 SPTSSA
G3BP2 LGALS4 PCMT1 PPIH SERPINB5 GSTA1 KYNU CEMIP PRDX2 SH3BGRL3 SLC11A2 DDIT3 TBPL1 ZC3H13 PPP1R10 ZFP36L2 DCXR WTAP RAD21 SELL JMJD6 ACVR2A C14orf132 GTF2IRD1 FASN
EIF5B MNDA ERBB2 BCOR KRT20 COXFA4L2 RALBP1 CLDN7 YTHDC1 PUM2 SEMA4C TNFAIP6 HSBP1 DYRK1A ELOVL4 NTRK2 CHST12 SLC30A1 GRWD1 BGN KAT8 CXCL6 NR1D2 PXDC1 BNIP3L

Decreased expression (250):
SFRP1, TFPI2, SKIC8, CPM, COL4A5, PXMP2, FBN2, ZDHHC6, MEIS2, TNFSF10, WSB1, PSMB8, SULT1C2, GJA1, PLAT, POLE2, TACSTD2, AKR7A2, MLLT11, P4HTM, CHGB, EPHX2, DKK1, DUSP5, DEFA4,
PLK2, BECN1, AKAP8, SEMA3C, ACOT9, DACH1, GSTK1, TBX3, MATN2, LRPAP1, TOP2A, ACADM, IRS1, HNMT, ACADVL, CCNH, PALLD, IFI44, ANXA3, ERAP2, ECHDC2, ADGRL2, PHKB, ARHGDIB, PCBD1,
GOLGA8A, SYT1, CTNNAL1, IFI35, CTSH, KRT17, C7, DMXL2, DLD, THBS1, BASP1, NAV3, AMIGO2, CPB1, CCND2, RGS13, GATM, ESR1, MTUS1, SLC26A2, IFIT1, ABCA1, STMN1, TYMS, HLA-C,
PDGFD, CCNL2, MYRF, MX1, LAMP5, PHLDA1, LOXL2, PCSK6, IFI6, CTSC, MGLL, CALD1, TSPAN1, PCP4, CPS1, MYOF, TARP, CTSV, PSMB9, ISG15, CREG1, DNAJC10, SNHG14, NR2F1, MEIS1,
TSEN2, MAN2C1, DNMT1, DUSP2, FXYD2, TNFAIP2, NELL1, SLC38A6, FNBP1, ZNF586, STUB1, NR2F2, MRPS16, BTG2, RTP4, IDE, PBX3, ME3, DEFB1, PILRB, SRSF1, CA12, NBEA, TGFB2, INPP4B,
RFTN1, IL6ST, TRIM22, ARMC9, SPRY4, TP53I3, FHIT, PCLAF, RPL10, DDT, HERC6, RIN2, S100A2, TXNDC9, CLU, IFITM3, PPBP, RPL39L, ADSL, MID1, ECM1, FLRT3, SPATA20, SLC47A1, AKR7A3,
PON3, COLEC11, HTR2B, CAPN3, CITED2, PRSS23, SLC2A5, PLA1A, METTL3, SDC2, DNAJC12, ARHGAP29, SRSF5, IDH2, PARP2, ILK, MTG1, ENOSF1, SMTN, IFI44L, DUSP1, HPRT1, MECOM, HLA-F, GUSB,
SLPI, VIM, CCN2, COL4A6, SLC25A13, SSR3, C1QA, MITF, TCFL5, RBBP7, PRDX3, F13A1, ACO2, DCBLD2, PLEKHA5, REC8, RTN2, KNTC1, CTSL, XIC, PIN1, PLEKHJ1, FUBP1, PRPS2, TMED3,
WWC1, BTG3, ZBTB38, LRRC17, KLK10, SEMA3B, PEG3, MPO, FDXR, TAP1, UBE3C, FST, UBA7, FBN1, S100A12, ZWINT, CCNA2, COCH, NT5E, CYTIP, HLA-B, C2CD5, MEST, SHANK2, MMP19,
SNX6, PRKAG2, NNT, LAMA2, HPGD, BCHE, HOXB6, SNAP25, PITX3, RGL1, STAT6, DNAJA3, AOX1, SLC25A46, RBBP8, PMS1, DONSON, AMT, LXN, ANXA4, SNCAIP, EGR1, TRIM14, SERPINB2, PCLO

Link: https://ncbi.nlm.nih.gov/gene/8175
